# Increased resistance to virus in Neuro-2a, Virus:  Venezuelan equine encephalitis virus (VEEV) based chimera (SINV–VEEV–GFP) 1 MOI

Organism: Mus musculus
Source: BioGRID ORCS
Library: GECKO v2 (mouse) (CRISPRn, knockout, Cas9)
Format: Pool, phenotype screen
Genes scored: 22468
Analysis: MaGeCK
Hit criterion: Score.2 (p-Value) < 0.01
Study: Ma H (2020), PMID 33208938

KO of the hit genes prevents infection by Venezuelan equine encephalitis virus as measured by expression of GFP after inoculation with  a chimeric SINV-VEEV-GFP that encodes GFP

Hits (56):
- Ldlrad3 (low density lipoprotein receptor class A domain containing 3): MaGeCK Score 8.07e-08
- Lmntd1 (lamin tail domain containing 1): MaGeCK Score 1.89e-05
- Hpdl (4-hydroxyphenylpyruvate dioxygenase-like): MaGeCK Score 7.09e-05
- Mir7231 (microRNA 7231): MaGeCK Score 0.00017
- Tal1 (T cell acute lymphocytic leukemia 1): MaGeCK Score 0.000199
- Tmsb10 (thymosin beta 10): MaGeCK Score 0.000241
- Dbndd2 (dysbindin domain containing 2): MaGeCK Score 0.00026
- Ing1 (inhibitor of growth family, member 1): MaGeCK Score 0.000369
- Nudt14 (nudix hydrolase 14): MaGeCK Score 0.000425
- Ap2a2 (adaptor-related protein complex 2, alpha 2 subunit): MaGeCK Score 0.000591
- Ace2 (angiotensin converting enzyme 2): MaGeCK Score 0.000596
- Odam (odontogenic, ameloblast asssociated): MaGeCK Score 0.000638
- Oas1c (2'-5' oligoadenylate synthetase 1C): MaGeCK Score 0.000652
- Bpifb9b (BPI fold containing family B, member 9B): MaGeCK Score 0.000666
- Aagab (alpha- and gamma-adaptin binding protein): MaGeCK Score 0.000685
- Mir331 (microRNA 331): MaGeCK Score 0.000737
- B4galt7 (beta-1,4-galactosyltransferase 7): MaGeCK Score 0.00078
- Or11l3 (olfactory receptor family 11 subfamily L member 3): MaGeCK Score 0.000879
- Spic (Spi-C transcription factor (Spi-1/PU.1 related)): MaGeCK Score 0.000969
- Lzts3 (leucine zipper, putative tumor suppressor family member 3): MaGeCK Score 0.000992
- Kcnj16 (potassium inwardly-rectifying channel, subfamily J, member 16): MaGeCK Score 0.00105
- Kank1 (KN motif and ankyrin repeat domains 1): MaGeCK Score 0.00116
- Trp53bp1 (transformation related protein 53 binding protein 1): MaGeCK Score 0.00122
- Rhobtb2 (Rho-related BTB domain containing 2): MaGeCK Score 0.00128
- Snrpd1 (small nuclear ribonucleoprotein D1): MaGeCK Score 0.00634
- Pramel57 (PRAME like 57): MaGeCK Score 0.00634
- Psmc2 (proteasome (prosome, macropain) 26S subunit, ATPase 2): MaGeCK Score 0.00634
- Nudt11 (nudix hydrolase 11): MaGeCK Score 0.00634
- NonTargetingControlGuideForMouse_0014: MaGeCK Score 0.00799
- Zcchc2 (zinc finger, CCHC domain containing 2): MaGeCK Score 0.0095
- Vipas39 (VPS33B interacting protein, apical-basolateral polarity regulator, spe-39 homolog): MaGeCK Score 0.0095
- Edem2 (ER degradation enhancer, mannosidase alpha-like 2): MaGeCK Score 0.0095
- Anp32b (acidic nuclear phosphoprotein 32 family member B): MaGeCK Score 0.0095
- Cdca7l (cell division cycle associated 7 like): MaGeCK Score 0.0095
- Ttc39a (tetratricopeptide repeat domain 39A): MaGeCK Score 0.0095
- Mtg1 (mitochondrial ribosome-associated GTPase 1): MaGeCK Score 0.0095
- Mbtps2 (membrane-bound transcription factor peptidase, site 2): MaGeCK Score 0.0095
- Saa2 (serum amyloid A 2): MaGeCK Score 0.0095
- Arl8b (ADP-ribosylation factor-like 8B): MaGeCK Score 0.0095
- Elof1 (ELF1 homolog, elongation factor 1): MaGeCK Score 0.0095
- Atp1a3 (ATPase, Na+/K+ transporting, alpha 3 polypeptide): MaGeCK Score 0.0095
- Pramel47 (PRAME like 47): MaGeCK Score 0.0095
- Zbtb8a (zinc finger and BTB domain containing 8a): MaGeCK Score 0.0095
- Klra18 (killer cell lectin-like receptor, subfamily A, member 18): MaGeCK Score 0.0095
- Mipep (mitochondrial intermediate peptidase): MaGeCK Score 0.0095
- Atp1b3 (ATPase, Na+/K+ transporting, beta 3 polypeptide): MaGeCK Score 0.0095
- Wdr37 (WD repeat domain 37): MaGeCK Score 0.0095
- 6820408C15Rik (RIKEN cDNA 6820408C15 gene): MaGeCK Score 0.0095
- Ttc39b (tetratricopeptide repeat domain 39B): MaGeCK Score 0.0095
- Or2h1b (olfactory receptor family 2 subfamily H member 1B): MaGeCK Score 0.0095
- Tex14 (testis expressed gene 14 intercellular bridge forming factor): MaGeCK Score 0.0095
- Jam2 (junction adhesion molecule 2): MaGeCK Score 0.0095
- Dcbld1 (discoidin, CUB and LCCL domain containing 1): MaGeCK Score 0.0095
- Rps27 (ribosomal protein S27): MaGeCK Score 0.0095
- Rpl39 (ribosomal protein L39): MaGeCK Score 0.0095
- Nt5m (5',3'-nucleotidase, mitochondrial): MaGeCK Score 0.0095

Cells: Neuro-2a (Neuroblastoma Cell Line)
Setup: Virus Exposure, 54 Hours, Virus:  Venezuelan equine encephalitis virus (VEEV) based chimera (SINV–VEEV–GFP) 1 MOI
Phenotype: response to virus
